Genes Down-Regulated In CAG Length-Dependent Genes In 2 Mon Mouse Striatum PMID26900923
Mus musculus, Enrichr library HDSigDB Mouse 2021

Study: PMID:26900923
Set type: gene signatures collected for Huntington's disease research
Resource: https://www.hdinhd.org/

Genes (88):
Tbl1xr1 Npl Itpka Kcnh4 Mdk Pmepa1 Arpp21 Rbm34 St8sia3 Kcnj4 Cnr1 Krt9 Gpx6 Pwwp2b Mas1 Sec14l3 Spata21 Slc4a11 Ddit4l Sohlh1 Ppp1r1a Rspo1 Ankrd63 Chrm4 Plcxd1
Vrk1 Cga Cd4 Kcnab1 Fgf3 Pomc Ppp1r1b Pcsk9 Pde1b Gpd1 Rfc5 Rasl10a Wnt4 Tmem114 Ankrd35 Rbp4 Rfx2 Il17rc Cacng1 Phex Abi3bp Man1c1 Penk Sln Neto2
Sbsn Myo7b Rgs14 Ppp4r4 Upb1 Tmprss6 Arpp19 Atp6v1c2 Dbp Scn4b Gipc2 Arhgef39 Rps6ka4 Tcf7 Lrrc10b Cacnb3 Grik2 Gpm6b Id4 Spmap2 Odf4 Plk5 Cmc2 Zp1 Prl
Adora2a Chn1 Ciart Acvr1c Arr3 Clspn Nrn1l Dgat2l6 Rgs4 Traip Pipox Dmkn Enpp5
